BRD-K40373196_-666_MCF7_6.0_h_10.0_um
Homo sapiens, Harmonizome dataset LINCS L1000 CMAP Signatures of Differentially Expressed Genes for Small Molecules

Set type: small molecule perturbation
Association: gene-small molecule associations by differential expression of gene following small molecule perturbation
Measurement: gene expression by L1000 assay

Increased expression (63):
JUN, NEAT1, MAGED1, ADA2, SLC7A7, GADD45B, NT5E, PDIA6, TMEM158, NPTX2, PDIA4, MAPKAPK5, DUSP1, BTG3, TXNIP, HSPA6, PMAIP1, HERPUD1, S100A8, CDKN1A, DDIT4, CHAC1, PSAP, SERPINE1, HSPA1A,
ATF3, SDF2L1, FKBP14, CHI3L1, DDIT3, DNAJB1, HSPA13, HYOU1, CLC, MDK, VEGFA, FKBP11, RGCC, IL1R2, DNAJB9, MMP7, 1060P11.3, DKK3, IER5, S100A9, FPR1, GCH1, GLIPR1, PDLIM4, HSPA5,
RBP1, CXCL8, CEMIP, CD163, ADM, SLC7A11, ASNS, CANX, HMOX1, ABHD4, C6orf62, HNRNPD, IFRD1

Decreased expression (31):
ABLIM1, ARID1A, ARPP19, CCL19, CES1, CLTC, ENPP2, FASN, GATM, HOXC6, INPP4B, JPT1, KPNA2, MRPS7, MRTFB, NR2F2, NUP85, PIGB, PIK3R3, PRKAR1A, PRKCD, SERPINB3, SERPINF1, SLC27A2, SLC39A6,
TCF4, TCFL5, TGM2, TNS3, TUBB2A, YTHDF2
